LJP006 HCC515 24H-geldanamycin-1.11
Homo sapiens, Enrichr library LINCS L1000 Chem Pert

Set type: genes differentially expressed after treatment with a drug or compound
Resource: https://clue.io/

Up-regulated or higher (109):
- ABHD4 (abhydrolase domain containing 4, N-acyl phospholipase B)
- ADAM10 (ADAM metallopeptidase domain 10)
- AKAP8L (A-kinase anchoring protein 8 like)
- AKR1B10 (aldo-keto reductase family 1 member B10)
- ALDH1A1 (aldehyde dehydrogenase 1 family member A1)
- ANGPT1 (angiopoietin 1)
- BAG3 (BAG cochaperone 3)
- BBX (BBX high mobility group box domain containing)
- BEX1 (brain expressed X-linked 1)
- BEX4 (brain expressed X-linked 4)
- CADM1 (cell adhesion molecule 1)
- CD14 (CD14 molecule)
- CDK19 (cyclin dependent kinase 19)
- CORO1A (coronin 1A)
- CPNE3 (copine 3)
- CREB3L2 (cAMP responsive element binding protein 3 like 2)
- CRELD2 (CRELD disulfide isomerase 2)
- CXCL13 (C-X-C motif chemokine ligand 13)
- DDOST (dolichyl-diphosphooligosaccharide--protein glycosyltransferase non-catalytic subunit)
- DKK3 (dickkopf Wnt signaling pathway inhibitor 3)
- DNAJA1 (DnaJ heat shock protein family (Hsp40) member A1)
- DNAJB1 (DnaJ heat shock protein family (Hsp40) member B1)
- DNAJC15 (DnaJ heat shock protein family (Hsp40) member C15)
- ELF1 (E74 like ETS transcription factor 1)
- ENPP1 (ectonucleotide pyrophosphatase/phosphodiesterase 1)
- EPHX1 (epoxide hydrolase 1)
- ERGIC3 (ERGIC and golgi 3)
- FAM171A1 (family with sequence similarity 171 member A1)
- FAM53C (family with sequence similarity 53 member C)
- FASN (fatty acid synthase)
- FCGRT (Fc gamma receptor and transporter)
- FDFT1 (farnesyl-diphosphate farnesyltransferase 1)
- FGG (fibrinogen gamma chain)
- FN1 (fibronectin 1)
- FOLR1 (folate receptor alpha)
- FXR1 (FMR1 autosomal homolog 1)
- GABARAPL1 (GABA type A receptor associated protein like 1)
- GLUD1 (glutamate dehydrogenase 1)
- GLUL (glutamate-ammonia ligase)
- GPC3 (glypican 3)
- GPM6B (glycoprotein M6B)
- GRB7 (growth factor receptor bound protein 7)
- GSTA1 (glutathione S-transferase alpha 1)
- GUCY1A1 (guanylate cyclase 1 soluble subunit alpha 1)
- H2AC6 (H2A clustered histone 6)
- HMOX1 (heme oxygenase 1)
- HSP90B1 (heat shock protein 90 beta family member 1)
- HSPA5 (heat shock protein family A (Hsp70) member 5)
- HSPA6 (heat shock protein family A (Hsp70) member 6)
- HSPA8 (heat shock protein family A (Hsp70) member 8)
- HSPD1 (heat shock protein family D (Hsp60) member 1)
- HSPH1 (heat shock protein family H (Hsp110) member 1)
- IGHMBP2 (immunoglobulin mu DNA binding protein 2)
- IL7R (interleukin 7 receptor)
- KDM5B (lysine demethylase 5B)
- KLHL24 (kelch like family member 24)
- KRT19 (keratin 19)
- MAGED2 (MAGE family member D2)
- MAOA (monoamine oxidase A)
- MARCHF8 (membrane associated ring-CH-type finger 8)
- MLF2 (myeloid leukemia factor 2)
- MSMB (microseminoprotein beta)
- MSMO1 (methylsterol monooxygenase 1)
- MYCN (MYCN proto-oncogene, bHLH transcription factor)
- MYL9 (myosin light chain 9)
- NEU1 (neuraminidase 1)
- NFYA (nuclear transcription factor Y subunit alpha)
- NR1H2 (nuclear receptor subfamily 1 group H member 2)
- NUDT9 (nudix hydrolase 9)
- ODC1 (ornithine decarboxylase 1)
- ORM1 (orosomucoid 1)
- OSER1 (oxidative stress responsive serine rich 1)
- P4HA2 (prolyl 4-hydroxylase subunit alpha 2)
- PDCD4 (programmed cell death 4)
- PENK (proenkephalin)
- PIK3R3 (phosphoinositide-3-kinase regulatory subunit 3)
- PLEKHB1 (pleckstrin homology domain containing B1)
- PLPP1 (phospholipid phosphatase 1)
- PLTP (phospholipid transfer protein)
- PPBP (pro-platelet basic protein)
- PRSS23 (serine protease 23)
- PTPRM (protein tyrosine phosphatase receptor type M)
- QPRT (quinolinate phosphoribosyltransferase)
- RABGAP1 (RAB GTPase activating protein 1)
- RBM39 (RNA binding motif protein 39)
- RBP4 (retinol binding protein 4)
- RCN1 (reticulocalbin 1)
- RGCC (regulator of cell cycle)
- RNF44 (ring finger protein 44)
- RPN2 (ribophorin II)
- S100P (S100 calcium binding protein P)
- SAT1 (spermidine/spermine N1-acetyltransferase 1)
- SELENOP (selenoprotein P)
- SERPINH1 (serpin family H member 1)
- SLC11A2 (solute carrier family 11 member 2)
- SLC39A14 (solute carrier family 39 member 14)
- SLPI (secretory leukocyte peptidase inhibitor)
- SOS1 (SOS Ras/Rac guanine nucleotide exchange factor 1)
- SPR (sepiapterin reductase)
- SULT1A1 (sulfotransferase family 1A member 1)
- TAGLN (transgelin)
- TIMP3 (TIMP metallopeptidase inhibitor 3)
- UBQLN2 (ubiquilin 2)
- UGDH (UDP-glucose 6-dehydrogenase)
- USP47 (ubiquitin specific peptidase 47)
- VAV3 (vav guanine nucleotide exchange factor 3)
- XBP1 (X-box binding protein 1)
- YPEL5 (yippee like 5)
- ZNF263 (zinc finger protein 263)

Down-regulated or lower (144):
CDC7, MCUB, GNG12, MYBL2, CHAF1A, FOSL1, FXYD5, CCNE2, KIAA0485, TUBA4A, RRM1, VIM, VDR, MUC1, IFI16, KLF4, RAB31, LIG1, MCM3, SATB2, CLDN3, EPHB2, PDE4A, MCM2, TYMS,
JUN, POLE2, DTL, TFDP1, CCNA2, ALOX5, MCM6, EFHD2, DUSP6, EZH2, PSPH, APOBEC3B, TLCD3A, TM4SF1, PRSS3, RPS6KA1, TK1, PLAT, CDK14, ZCCHC24, BHLHE40, CTBP2, CDC45, KRT1, MCM4,
SOX9, MCM7, LGALS3, SFN, EEF1A2, INPP4B, MYOF, TNC, TUBB6, PHLDA1, FABP5, SEPTIN10, MCM5, SRGN, AKAP12, MGLL, SH2B3, CD9, CTNNAL1, CDC6, WWTR1, LGALS1, PXMP2, GATA2, MELK,
DPYD, CENPU, S100A6, PRDX2, LIF, IER2, FERMT1, TFF3, CAPN2, PDGFRA, GGCT, EREG, PCSK1, CAPN1, PCNA, DUSP7, ADAM19, STX1A, RXYLT1, GINS2, ELK3, SQOR, SERPINE2, MYC, DUSP4,
MCM10, ID2, HLA-DQB1, KLF10, IGFBP3, NT5E, SAP30, OSBPL10, PCLAF, RAD51, ASF1B, PAQR4, RFC2, BRCA1, CCL2, FEN1, OIP5, KCTD12, CDCA4, DHFR, CAST, MSH2, CD24, CDKN1A, UNG,
NR2F2, ESR1, PHLDA2, ARL4C, ALDH1A3, GSTA4, ALDH1A2, CCNF, IER3, GPER1, PRIM1, HOPX, CDT1, USP1, TLR4, CALML5, TMSB15A, CDK2, EXO1
